Organism: Homo sapiens
Source: BioGRID ORCS
Library: Avana (CRISPRn, knockout, Cas9)
Format: Pool, negative selection
Genes scored: 17670
Analysis: CERES
Hit criterion: Score.2 (FDR) < 0.05
Study: Meyers RM (2017), PMID 29083409

Hits (1981):
PSMB3, RAN, SNRPD1, GINS2, PSMA6, EEF2, POLR3A, YRDC, TBC1D3C, POLR2L, SNRNP200, PSMA1, SMU1, PHF5A, EIF2S1, DBR1, CCT3, PSMA3, RUVBL1, VPS25, PSMD14, ANKLE2, PCNA, RRM2, RNGTT,
KPNB1, SF3A1, PSMD7, SARS1, UTP4, RPL18, PPWD1, PRPF8, ALDOA, WEE1, YARS1, AIRIM, MAK16, DYNLRB1, RBM22, PSMA2, LSM2, RPS20, PRPF19, PDRG1, CDK7, POLR2I, ATP6V0C, RPL37, PELP1,
POLR2E, WDR82, TRMT112, POLR1C, SNRPF, RFC3, XAB2, POLD3, CDC45, UTP15, ETF1, POLR2B, RPL3, RPL23, PSMD6, RABGGTB, NUDT21, KIF11, SBDS, RPL12, PDCD2, ATP6V1F, BUD31, MASTL, CDC16,
COPB2, CDK1, SF3B4, MYC, CHAF1B, PAFAH1B1, CLNS1A, SNRPB, NARS1, SF3B3, CDC27, SF1, ESPL1, TXNL4A, ATP6V1B2, BUB3, CHMP6, VCP, ALG11, RPS6, KARS1, SRSF2, PSMC5, PRELID1, PSMA4,
FARSB, MTREX, RPL4, RPL7, MCM2, NEDD8, DONSON, RPS29, RRM1, PCBP2, XPO1, NELFB, SF3A2, DDB1, DDX49, RPS16, ANAPC11, SAE1, RPL8, WDR43, CHEK1, NEDD1, WDR18, FAU, TOP2A,
DHX37, TOMM22, CDC123, DTYMK, PSMB4, COPB1, LRR1, ACTL6A, RCC1, GUK1, GINS1, AARS1, SNRPA1, PRMT1, PWP2, SEC61A1, PSMA7, POLR3H, TBC1D3H, CLTC, SS18L2, DNAJC17, ORC6, TUBGCP2, RSL24D1,
CPSF1, WDR75, YJU2, CDCA8, INTS11, HSPA9, PUF60, ISCU, TARS1, METTL16, PSMD13, POLR2J, POLR1A, PRC1, PRIM1, PSMB5, TRNT1, WDR77, LYRM4, PRPF6, PRPF31, SYS1, POLR3B, SRP54, BUB1B,
RPS15A, DUT, NCBP2, SOD1, CIAO3, MED30, CNOT3, ISY1, ADSL, DDX47, RFC2, NCBP1, RPS13, POP5, CCT2, LTO1, SNRPE, GGPS1, SNAPC3, AURKB, RPL27, CIAO1, ATP2A2, POLE, NCAPG,
DHX8, SF3B1, MTBP, CCT4, HNRNPK, COPG1, NUF2, COPS6, TUBB, NACA, LUC7L3, SNAPC5, BUD23, ATP6V1A, GPN2, SDE2, POLR2D, CDIPT, RPS17, OSGEP, GTF2B, RACGAP1, TIMELESS, UBE2M, ATP6V1G1,
MCM4, ERH, UBL5, UBTF, RPAP1, DPAGT1, TBCB, ATP1A1, EIF3CL, CWC22, TIMM10, PPP2R1A, RPS11, DCTN5, SF3B5, SRBD1, NUP133, DDX54, SPC24, HARS1, RACK1, CDC23, NOP2, ZPR1, PFDN2,
INTS6, COPZ1, PDCD11, MCM7, CARS1, NIP7, RPLP2, SNRPD2, POLR2C, THAP1, TTC27, SPOUT1, BCL2L1, DDX55, PSMD11, PSMD4, NMD3, MVK, RPL14, POLR2A, RSL1D1, TANGO6, WDR55, ECD, NSF,
RPL5, ARL2, MCM5, MIS18A, SRSF7, RNPC3, VMA22, MAD2L2, KIF18A, GTF2A2, PKM, COPA, TSR1, INTS1, TRAPPC3, NOC4L, POLR3K, TAF6, RPP21, BIRC5, COPS5, POLR2G, NUP93, NOP56, WBP11,
HAUS5, PSMB6, MMS19, PSMA5, PGD, RPA3, NAA50, WARS1, NOL10, XRCC6, ZMAT2, NOP58, TNPO3, PRPF40A, SMC2, RPL19, CKAP5, PRPF38A, NRDE2, POLR3F, TXN, EXOSC8, WDR12, RCL1, EIF2B3,
RPL11, RPLP0, PPP1R12A, DDX56, CDK9, IMP4, SNU13, MMS22L, SNAPC1, RTCB, ZNF830, PSMB2, EIF3B, EIF1AD, RPN1, BRF2, UBE2I, YKT6, SEC13, GTF3A, INTS9, NAT10, MTOR, RPL9, NUP85,
HEATR1, PELO, CHMP2A, CRCP, RUVBL2, NFS1, CDT1, DHX33, GAPDH, DYNC1H1, RPS24, GTPBP4, FBL, PSMD1, DDX10, PSMD3, GTF3C6, EIF3I, DDX23, MDN1, CPSF4, DTL, CHAF1A, USP5, EMC7,
POLE2, TINF2, SBNO1, ZBTB11, DYNC1I2, RRP12, ARIH1, DHX15, NDOR1, CENPN, POLR2K, ESS2, MCM6, ELOB, RPL24, MED8, SAP18, BANF1, PCID2, PPP4C, U2AF1, AFG2B, RPS9, MED4, ATP6V0B,
RBM8A, RPS19, CIAO2B, PSMC3, PKMYT1, TCP1, DNAJC9, QARS1, TUT1, DDX41, ANAPC4, PCBP1, FERMT2, PPP2CA, TFRC, GPN1, RBM25, PRMT5, TAF1C, CDC20, HAUS1, RPL17, EXOSC10, GMPS, RPAIN,
YJU2B, ILF3, WDR7, KRR1, BRD4, KIF23, EIF4A3, RPA1, CTCF, PSMG4, CHD4, SRP14, HDAC3, TONSL, CHMP5, TRPM7, SUPT6H, URB1, GEMIN5, MARS1, NIFK, NUTF2, EIF5, CLP1, AP2M1,
CRKL, PABPN1, HNRNPM, DHDDS, IK, TOP3A, GTF2E1, SRSF11, RPL27A, BMS1, DNM2, GSPT1, SPC25, CIAPIN1, RPS27A, RPL37A, EXOSC6, RABGGTA, SEM1, SFPQ, SKIC8, LONP1, SNRNP35, EFTUD2, UBA2,
THOC5, ACTR2, PPP6C, RAD17, EIF3E, CDC42, HYOU1, CRNKL1, SYF2, RMP64, XRN2, BCLAF1, MARS2, FCF1, INTS3, RAD21, CSE1L, CENATAC, RAE1, PSMB7, SSU72, LSM7, PHB1, ANAPC2, BANP,
MAT2A, IMP3, MFAP1, TTK, NUS1, UTP20, CTDP1, NHLRC2, SEPHS2, UFD1, EFL1, CCT5, NOP10, PLK1, NOC3L, THOC7, SLC39A7, SF3A3, SLC7A6OS, POLD1, PIK3C3, SNAPC2, PTK2, WDR74, RBBP6,
YARS2, UBE2N, ACTR6, POLR1B, SCAP, CDC5L, NLE1, COPE, EMC3, ARCN1, HIRA, WDR5, RPS12, TRAPPC1, INTS5, TUBGCP4, RAD51, ELMO2, NCAPD3, RPL13, SMC3, PAK1IP1, LSM8, PI4KA, TRIAP1,
ANKRD20A2P, FMC1-LUC7L2, CHCHD4, NBAS, VPS33A, SLU7, IARS1, ABCE1, RAD9A, CFAP298, ZNHIT2, CNIH4, EIF4A1, U2AF2, CENPW, CENPK, SMG1, RFC5, PMPCA, METTL14, GPN3, VMA12, EPRS1, CSNK2B, TMA16,
KRAS, PTPA, RPE, ELP6, RPL32, RPL10A, VPS28, TICRR, COPS3, BRIX1, VPS18, CHERP, NVL, WDR73, PYROXD1, SNW1, NPLOC4, CDC6, RTF2, RRS1, AP2S1, ATP6V1C1, SMN2, ELL, PTPN23,
AHCY, PES1, SENP6, RMI1, CTPS1, USP36, TRRAP, PSMG3, RAD51D, RPL18A, CCNH, RPL31, RAB7A, MED26, ALG2, INTS14, EIF3A, PMF1, SNRPD3, PAM16, CCNA2, ALG1, RPS28, PAF1, MED11,
DDX42, ITGAV, SNRPG, HSPD1, TLN1, PSMC6, RBM39, AHCTF1, RHOA, DNAAF10, NDUFAB1, PPIL4, GINS4, BCAR1, ATP6V1E1, IARS2, PPP1R8, GEMIN6, CHMP4B, WDHD1, RPL35, HMGCS1, CDC7, NOL9, GRPEL1,
SNRNP70, EXOSC5, SNRPC, SNRNP25, RPS25, PFN1, SNRPB2, SYMPK, NSMCE2, EIF3G, RFK, NDC80, PMPCB, GNL2, MAGOH, POLR2H, NUP43, SRSF3, SRSF1, ELP5, CHMP3, CTNNBL1, EEF1A1, POLA2, GOSR2,
TUBGCP5, CCT8, CDC40, SNRNP27, RANGAP1, UBE2L3, RPP30, NOP16, RPS14, NSA2, RPS8, ANAPC1, VPS41, SNF8, COG3, TAMM41, VMP1, POLR2F, AK6, CPSF3, SUPV3L1, USP8, FARSA, SMARCB1, BORA,
NOL6, SUPT5H, ALG14, RPS3, SPRTN, FEN1, RFT1, GBF1, CACTIN, TTC4, IPO9, EP400, ILF2, ACTR8, SAP30BP, IPO11, TFIP11, PFDN6, KRI1, DAD1, RPP40, AQR, RPF2, UQCRH, RBMXL1,
EIF2B2, ZC3H18, ELAC2, SOD2, TMED7, SHQ1, CSTF1, EXOSC4, SART3, CCND1, RBM48, ATIC, COPS8, VRK1, TIPIN, ERCC2, ARMC7, ZNG1B, PRELID3B, NRF1, POTEG, RPL7A, EMC1, KIN, OIP5,
EXOSC2, TRAPPC11, NOB1, DHODH, ECT2, TRAPPC5, NUP160, YBX1, HNRNPC, PPA1, NCAPH2, TBL3, WDR3, KANSL3, MRPL21, TBCD, URI1, TAF5, PPAN, RRN3, RBBP8, DMAP1, RPS18, CDC73, PSMG2,
PSMD2, XRCC5, TPR, GTF2E2, EBNA1BP2, PTBP1, FBXO5, EIF3D, DCTN6, TXNL4B, LETM1, RBM14, NAPA, CCAR1, NXF1, ZMAT5, JAZF1, RBM19, RPA2, TERF1, PSMG1, SCFD1, PAICS, PRPF4, CPSF2,
SON, UPF1, SRP72, GINS3, DDX5, INTS4, PGS1, SF3B2, VIRMA, SUPT16H, EIF2B1, RPP14, YEATS4, STRAP, TARS2, DCTN2, TUBGCP3, ILK, RPL23A, DARS1, SACM1L, TARDBP, TOPBP1, INCENP, TRAIP,
SLC7A5, PSMC2, SEH1L, DDX24, RPL26, ZC3H8, PPP1R10, UBR4, NAE1, TBCA, RPS2, TRAPPC4, HGS, MED22, PLRG1, RTRAF, UBA3, PPAT, DCLRE1B, DHPS, COASY, MCM3, GALP, ARPC3, ELP1,
DHFR, POLR1F, NELFA, PRPF38B, GRWD1, MAD2L1, DOHH, RNMT, MIS18BP1, KRABD5, XRN1, RRP7A, LSM5, SIN3A, DDOST, ITGB5, NHP2, MED6, MRPS21, UBIAD1, HSPE1, NSMCE1, PSMD12, EWSR1, ST20-MTHFS,
DDX51, TSEN54, RPLP1, MCM3AP, HMGCR, TAF2, HSCB, SMC4, UFM1, POLR1H, RPS3A, SETD1A, SKP1, CAPZB, TOMM40, PPP1R7, NAMPT, TRAPPC8, DPH3, CUL1, RAB18, U2SURP, PCF11, POLD2, HSPA5,
TGS1, HNRNPL, UBAP1, CCT6A, MRPL15, CSTF3, ATR, SDHB, WTAP, ARPC4, GTF3C5, RPS15, GMPPB, HNRNPU, NELFCD, PPP1R2, BRCA1, HINFP, GTF2H4, TUBA1C, PRKRA, AQP7, SRRM1, ACTR3, H3C15,
TMEM258, ELP3, DDX6, CCDC174, LCMT1, EIF6, UPF2, SLC4A7, RPS23, STX5, SF3B6, LSM3, PPARGC1B, KAT8, HNRNPH1, VARS1, NUP214, NFYB, PSMC4, NUP155, ACO2, CDC37, SLC16A3, POLR3E, XRCC3,
SUGP1, NCAPD2, SGO1, ORC3, RPS5, PSMC1, ZNF559, TAF7, DDX11, LSM6, UTP3, RBM17, HYPK, TOMM20, PRKRIP1, GFM1, DNAJC8, PWP1, AURKA, SNAPC4, NRBP1, METTL3, POP1, CYCS, SEPSECS,
TICAM2, SRP68, SNIP1, GNB1L, SPCS2, XPO5, TSPYL5, LTV1, UMPS, SKA3, CMPK1, TTI1, MAU2, ADAT2, PFAS, TUBG1, TRMT5, KDSR, FAM25G, PABPC1, CHMP1A, CCNK, FIP1L1, SPCS3, RIOK2,
RPL38, MRPL33, CENPT, DDX20, NAA15, H2BC11, TPT1, SSRP1, HMGN2, MTPAP, NUP62, PRPF3, VPS51, AKIRIN2, VPS13D, CD2BP2, MVD, RPTOR, SNUPN, HARS2, WDR70, NOP14, WDR33, LARS1, AFG3L2,
PPIL2, GPS1, MYH9, ENO1, TPI1, DNAJA3, LSM4, RARS1, BYSL, RRP1, PAXBP1, PMVK, RAC1, TIMM44, WDR83, THOC1, SEC61G, VHL, ATF4, SMG5, IDH3A, BRCA2, TTC1, FOXD4, NAPG,
NAA20, DCTN3, MRPL12, BNIP1, LAMTOR3, CINP, EIF2B4, ALG1L1P, TERF2, PPCDC, MEPCE, ATP6V1H, INTS8, MBTPS1, ZNF492, UBE2D3, SMNDC1, AGAP6, MRPL10, CDCA5, TMED2, SURF6, FNTB, CENPC, PHB2,
PSME1, SMC6, OR1D2, IPO13, XRCC2, CYC1, DSN1, POLR3C, CPSF6, USP37, RBBP5, IPO7, EXOC5, RPL36, TTI2, EEF1G, GARS1, TSG101, AFG2A, C19orf25, EIF4B, TEN1, MRPL45, PTPMT1, NUP54,
GNL3, DHX16, PNKP, HJURP, PDAP1, RPL36AL, UBC, TSEN2, EARS2, DIS3, HAUS6, USPL1, RIC1, ESF1, TNNT2, AARS2, NOP9, SFSWAP, PSMD8, EMC4, MRTO4, CFLAR, ATP6V0D1, YPEL5, PNPT1,
BUB1, PPP1R11, DR1, INTS13, FNTA, CYB5R4, NCAPG2, RAB6A, ANAPC13, REV3L, SPATA31A6, RBM28, ALYREF, MPHOSPH10, CRIPTO, NUBP1, UTP18, LAMTOR4, RPN2, RNPS1, SNRNP40, ZNHIT3, POLR1E, MNAT1, MRPL39,
EXOC1, GPHRA, RPAP3, PREB, NDUFS5, NUP88, YEATS2, CEP43, CDK11A, MOCS3, HSD17B12, ZNF207, ARGLU1, RPIA, NUCLEOLIN, ORC4, TIMM13, OR4F4, EIF4E, ARF4, HSPE1-MOB4, SPDL1, COG7, MED21, SLC25A26,
MRPL43, C1D, MED17, CEBPZ, NUP35, TSEN34, NFYC, LAMTOR2, TIMM9, FAM32A, TAF10, FAF2, BOP1, RBAK-RBAKDN, IFITM3, CENPA, CAD, NOL12, CHTF8, THG1L, BRAT1, EIF5A, TBCC, EEFSEC, H2BC14,
BARD1, PSMB1, SUPT4H1, CEP131, EIF3F, COX5A, EMC2, EIF2B5, MRPS5, GNPNAT1, INTS7, ACTR10, C9orf78, TPX2, DDX18, DDX59, FDXR, NPAT, URM1, NUBP2, DHX36, UTP25, NOS1AP, SRSF10, PPIE,
PFDN1, PALB2, GET3, DNAJC11, DDX1, MRPL57, WSCD2, SRCAP, NUP205, COQ4, ACSL3, OGDH, NUP98, UBA5, ABCF1, KAT5, POLR3D, PNN, GTF2H1, RPL6, VEZT, CNN2, CTR9, MRPS23, KRTAP5-7,
DDX27, SRFBP1, COX17, ADSS2, SDHD, EAF1, TSLIG3B, VPS35, LCE1C, CCNB1, THOC3, OSTC, FPGS, UBE2G2, MRPL4, EEF1B2, SRPRB, EXOC4, ROMO1, BRF1, DOLK, SEC63, RBBP4, NCAPH, COG2,
PLA2G10, HUS1, NOP53, SRP19, TPRKB, NCKAP1, YAE1, CHMP7, PSTK, RTF1, GTF2F2, RRP15, MED28, RAD51C, COX7C, METTL1, ERCC3, CENPH, GGTLC2, SMG6, WNK1, MIS12, CHORDC1, EEF2KMT, C19orf53,
UTP23, COPS4, MRPL53, DDX19A, AAMP, ATP6V1D, UQCRC2, SDHAF2, CCDC59, GTF3C4, ARFRP1, RPL15, RSRC2, USP7, ACTR1B, GTF2H2C, LAMTOR1, IMPDH2, NSMCE3, SLC35G6, CLDND1, ATP5F1D, SREBF1, AATF, MRPL49,
DHX9, EXOSC1, GFER, RNF168, RPS7, PIK3R4, ACIN1, SRP9, TUBGCP6, CFAP20, SLC39A10, LENG8, CUL2, COX5B, SPDYE1, LINC03124, EIF3H, TXNRD1, SLC25A3, RPL34, PYM1, EIF4G1, MED7, GTF3C1, PXN,
NOL8, ZBTB35, UNC50, ZNF317, PPP1CB, LSG1, PRORP, NOL11, TIPARP, UBR5, ANAPC5, PGM3, GEMIN4, GOLGA6L1, SRRM4, UROD, HAMP, SART1, PGAM1, SLC35B1, FARS2, ATP5MF, IFITM2, URB2, CACNB3,
EIF4G2, INTS2, UBA52, CNOT2, ZNF253, ISCA2, UQCRB, GFPT1, KNL1, SDHA, CPNE7, GOT2, DHFR2, ZDHHC17, INTS15, SRF, ASF1B, METAP2, COPS2, ZCRB1, RIOK1, MRPL27, MYBBP1A, MRE11, MED18,
MPHOSPH6, INO80, KRTAP4-2, NUP107, MSTO1, DPH6, MRPS35, OR1E2, NDUFB4, MED9, HAUS3, AP2B1, OR6F1, KTI12, SUGT1, HCRTR1, RBM42, MTR, EDC4, HSP90B1, E4F1, ISG20L2, GTF3C2, ORC5, BRPF1,
H3-3A, NUDC, FNBP4, FAM86B1, COG4, KLC2, ATG9A, STK11, CNOT9, TELO2, DCTN4, ORC1, MRPL18, GART, RPRD1B, DCTN1, IPPK, POLRMT, GSDMA, VPS16, HEMK2, MYADM, SLC7A1, SHLD1, MRPL35,
PNISR, SSB, NOC2L, PCYT1A, LRRC37A3, OTOP1, UGP2, ARHGEF7, CMTR1, EXOSC3, ELAVL1, OLFML3, NDUFB9, TRMT6, OR11H1, CMKLR1, SRRT, QRSL1, ZNF407, TAF8, SDHC, GLE1, WWTR1, CSNK1A1, GET1,
BTAF1, MRPL34, NOLC1, SUMO2, MRPS11, RPL30, STX18, RFC4, RPSA, FAAP24, MRPS27, NUCB1, ZNF676, VARS2, RBM18, PARS2, EIF3M, TPM2, PPIH, TIAL1, PTCD3, MTRNR2L1, EXOC7, SMARCE1, EXOC3,
MRPS14, KRT10, GEMIN7, TOP1, USP39, TUBA1B, RANBP2, RGPD6, RNASEH2A, SLC3A2, GJA3, PPIA, TUBA1A, POP4, TSC2, USE1, PFDN5, MRPL3, ICE1, UTP11, OR5K2, GPR17, TFAM, ELOF1, CRLS1,
RPF1, SEC61B, NOM1, HAUS4, MYO1H, NUDCD3, ZNF574, MRPS12, NDUFB3, CYB5B, LARS2, UQCRFS1, PTAR1, OR7A17, CFD, SDAD1, TKT, GTF2H3, INS, ITGB7, FAM133B, VPS37A, DBF4, LSM11, MRGBP,
CDK4, SARS2, COX6C, CHCHD1, ELP2, ATXN7L3, ANKS6, MRPS22, B3GNT3, ERVW-1, TMEM127, PHAX, BRD2, RPS27, MRPL55, NPM1, ARGFX, RPL28, ATP5F1B, TRAF2, GAK, TAF1A, POU5F1B, DDX19B, SASS6,
PPY, THAP11, GTF3C3, VPS37C, ZCCHC9, CWC25, DRAP1, CPOX, NAA25, OR7D4, UNC45A, ANAPC10, MZT1, NBEAL1, SKP2, RNF20, RPAP2, MIPEP, DDA1, AGAP5, MTHFD1, RCC1L, INO80B, LIAS, CWC27,
TEAD3, FOXD4L6, ZNG1C, CCT7, CTC1, DPY19L2, H2BC4, CDK2, CCDC86, MRPL38, RFFL, TP53RK, DOCK5, PSD4, NPIPA1, USF2, MRPL41, GLRX5, TIPRL, SLC9B1, DNLZ, TFB2M, CBX1, RNF40, WDR24,
RARS2, BCS1L, KIF20A, PTPN1, JHY, ANAPC15, GOLGA6L6, PPIL1, ZNF236, FANCC, DLST, EPN3, MTMR3, TIMM29, DICER1, NUDT4, DDX46, ELOC, CHLSN, FCHO2, GTF2A1, PDCL3, ARID3A, MRPL54, TIMM23,
NDUFB7, MRPL28, SPRING1, EGLN2, EXOC8, NASP, UFL1, TPM4, MRPS25, MCRS1, SCD, ICE2, SEC16A, SNRPA, SPTSSA, EIF2S2, NELFE, EIF5B, RINT1, JMJD6, HMGA1, EEF1E1, CWF19L2, EXOSC7, ZC3H13,
CEP68, RPL41, MRPL16, C3orf38, H2BC13, PPP6R3, RPS21, VPS52, ACTR5, CYS1, UQCRC1, COX15, VPS54, ADRM1, FTSJ3, MCMBP, OR1J1, MED27, TFDP1, OR7G2, COG6, TAF1B, NOPCHAP1, OR4S1, COA5,
SRRM2, CNOT1, RPS19BP1, VPS72, YWHAE, VPS39, WDR26, TUBB4A, ZSCAN20, IYD, STON1-GTF2A1L, COG1, GPR137C, SSBP3, SGPP1, CFAP97, CTU2, PPP2R2A, TIMCC, PLK4, RPP38, SEC62, EXOSC9, PRSS50, SAMM50,
ATP5F1E, ATL2, COQ7, ZFP36L1, SAP130, RPL35A, MTRNR2L8, OR2T3, ADAR, COA7, MKRN1, CFDP1, SYT1, GTF2F1, PCDH1, COA6, TWNK, DSCR4, GOLT1B, MRPL32, DHX38, OR8D1, SETD2, ATRIP, RAD1,
LIN52, FASTKD5, LSM10, HAUS8, TMX2, SLC39A5, ZNF763, ECT2L, VPS4A, MRPS16, PRKAR1A, CHKA, SLC38A2, LRPPRC, CENPS, HOXD13, GOLGA8K, MRPL20, SMC5, RPL7L1, EIF3J, MGAT1, BTBD9, LRRC37B, CEP192,
SLC16A5, MRPL46, MRPL22, CSDE1, EIF1, CAPRIN2, YJEFN3, RNF8, MRPL14, TTF2, ARPC2, HOXC10, GABPA, TP53BP1, FANCF, INTS12, SNAP23, PA2G4, THAP12, RRAGD, MRPS6, BET1, CDAN1, TUBB8, MAP3K7,
DPH1, ZNF442, PPAN-P2RY11, ETFB, USP1, NFKBIE, PPP4R2, AURKAIP1, TRMT10C, KRT18, DHX30, USP10, TBCE, RHOQ, PABIR1, SUDS3, SCAF1, ANKRD36, NOL7, WDR48, RPL17-C18orf32, RB1CC1, FGF10, ANKRD11, MARK2,
GSTT2B, RNASEH2C, CHTOP, GRAMD1A, PRPF18, RNF5, GOLGA6A, BDP1, MLST8, DPPA5, MED1, OVOL2, ZFC3H1, FBLIM1, FOXA2, LIPT1, TSC1, NUP58, TTC14, DDX52, CHGA, PTRH1, COX11, KRTDAP, SLC4A5,
BAK1, NUMA1, CPAMD8, KCMF1, PHF12, ZNF692, OR7G3, FXN, OR13F1, TMEM41B, PPM1E, SRSF6, TAF12, TCOF1, RNF14, CYP2A13, MRPL13, MED10, ZFP90, CUL3, DLG1, SSBP1, POT1, HAUS2, PSMD9,
OR4N2, CCDC78, ABCD4, TRMT61A, NBPF3, NMT1, FRG2, OR10C1, ZWINT, SOCS3, CYP4F11, SAMD4A, CAP1, DMKN, HMGB1, PPCS, SLC7A8, ADAT3, PTTG1, REV1, ATP5ME, MRPS9, EMC6, ZNF273, CDC26,
PRRC2A, GYS1, ZBTB17, IFNLR1, BAP1, ACHE, PDS5A, ASB4, PITRM1, OR2T4, DIMT1, COG8, NUMBL, CBLL1, UTP6, CXCL14, KRTAP9-4, KANSL2, SEPHS1, ATXN10, NDUFA5, UBE2H, FBN3, KATNB1, STRIP1,
DOLPP1, KIF14, MAEA, FBXW12, B3GNT4, DPPA2, FH, ZNHIT1, WDR83OS, NUP153, ASS1, CTDNEP1, TAF4, ARRB1, CTAGE9, PI4KB, MRPL50, NDC1, ACTB, DNAJB1, NAA40, NGDN, PNO1, ING3, NEMF,
CA9, MRPL17, KDM8, YTHDC1, FSAF1, TEX10, MRPS18C, CUL7, OR4C6, TAF1D, SET, NAF1, STIMATE-MUSTN1, KLHL11, RAPGEF1, GPX4, SLC38A7, ZC3H3, NDUFB6, TUBA3D, H2BC3, BCAS2, ABHD11, NDUFA8, LTB4R2,
PARVA, HSPA14, WDR25, AP1M1, DCPS, TOR2A

Screen: Cell-essential genes in MDA-MB-231
To identify gene hits at an FDR < 0.05, ORCS estimated FDRs for the CERES Avana dataset using customized gold-standard positive and negative sets of genes. The custom positive set included genes essential in at least 90% of cell lines in both the CERES Avana dataset (PMID:29083409) and the 10 lines included in Bertomeu et al. (PMID:29038160). The custom negative set included genes essential in zero cell lines from one of the two datasets and in <=10% of the other dataset.
Cells: MDA-MB-231 (Breast Adenocarcinoma Cell Line)
Setup: Timecourse, 21 Days
Phenotype: cell proliferation
